Set: CPC014 PC3 6H-k784-3188-10.0
Species: Homo sapiens
Database: Enrichr library LINCS L1000 Chem Pert
Set type: genes differentially expressed after treatment with a drug or compound
Resource: https://clue.io/

Up-regulated or higher (100):
- AASS (aminoadipate-semialdehyde synthase)
- ABR (ABR activator of RhoGEF and GTPase)
- ADH5 (alcohol dehydrogenase 5 (class III), chi polypeptide)
- AKAP8L (A-kinase anchoring protein 8 like)
- ALDOB (aldolase, fructose-bisphosphate B)
- ANXA2P1 (annexin A2 pseudogene 1)
- AP1S1 (adaptor related protein complex 1 subunit sigma 1)
- AP2S1 (adaptor related protein complex 2 subunit sigma 1)
- APOE (apolipoprotein E)
- ARHGEF3 (Rho guanine nucleotide exchange factor 3)
- ASRGL1 (asparaginase and isoaspartyl peptidase 1)
- ATP1A1 (ATPase Na+/K+ transporting subunit alpha 1)
- ATP6V1E1 (ATPase H+ transporting V1 subunit E1)
- AZGP1P1 (AZGP1 pseudogene 1)
- BIRC3 (baculoviral IAP repeat containing 3)
- BNC2 (basonuclin zinc finger protein 2)
- BSPRY (B-box and SPRY domain containing)
- C11ORF48
- C2CD5 (C2 calcium dependent domain containing 5)
- C5 (complement C5)
- CACNA1I (calcium voltage-gated channel subunit alpha1 I)
- CAPRIN1 (cell cycle associated protein 1)
- CAPZA2 (capping actin protein of muscle Z-line subunit alpha 2)
- CCL25 (C-C motif chemokine ligand 25)
- CD93 (CD93 molecule)
- CDH3 (cadherin 3)
- CDHR1 (cadherin related family member 1)
- CENPC (centromere protein C)
- CEP97 (centrosomal protein 97)
- CLEC11A (C-type lectin domain containing 11A)
- CLEC16A (C-type lectin domain containing 16A)
- CLN3 (CLN3 lysosomal/endosomal transmembrane protein, battenin)
- CNMD (chondromodulin)
- CNTN1 (contactin 1)
- COL1A1 (collagen type I alpha 1 chain)
- CRTC3 (CREB regulated transcription coactivator 3)
- CRY2 (cryptochrome circadian regulator 2)
- DBH (dopamine beta-hydroxylase)
- DCAF11 (DDB1 and CUL4 associated factor 11)
- DCLK1 (doublecortin like kinase 1)
- DDX28 (DEAD-box helicase 28)
- DDX4 (DEAD-box helicase 4)
- DERA (deoxyribose-phosphate aldolase)
- DGCR11 (DiGeorge syndrome critical region gene 11)
- DICER1 (dicer 1, ribonuclease III)
- DNAI2 (dynein axonemal intermediate chain 2)
- DVL1 (dishevelled segment polarity protein 1)
- EMC7 (ER membrane protein complex subunit 7)
- EP300 (EP300 lysine acetyltransferase)
- EPOR (erythropoietin receptor)
- ERG (ETS transcription factor ERG)
- ERLIN1 (ER lipid raft associated 1)
- ESR1 (estrogen receptor 1)
- FLNA (filamin A)
- FLT1 (fms related receptor tyrosine kinase 1)
- FOXC2 (forkhead box C2)
- FOXJ2 (forkhead box J2)
- GAPDH (glyceraldehyde-3-phosphate dehydrogenase)
- GLRA3 (glycine receptor alpha 3)
- GYS1 (glycogen synthase 1)
- HLF (HLF transcription factor, PAR bZIP family member)
- HOMER2 (homer scaffold protein 2)
- HSD17B11 (hydroxysteroid 17-beta dehydrogenase 11)
- HSP90B1 (heat shock protein 90 beta family member 1)
- HSPH1 (heat shock protein family H (Hsp110) member 1)
- IGHM (immunoglobulin heavy constant mu)
- INF2 (inverted formin 2)
- ING1 (inhibitor of growth family member 1)
- KNL1 (kinetochore scaffold 1)
- KRT12 (keratin 12)
- LAP3 (leucine aminopeptidase 3)
- LOXL1 (lysyl oxidase like 1)
- LSM14A (LSM14A mRNA processing body assembly factor)
- MELK (maternal embryonic leucine zipper kinase)
- MPC2 (mitochondrial pyruvate carrier 2)
- NFATC3 (nuclear factor of activated T cells 3)
- NOTCH1 (notch receptor 1)
- NR2F6 (nuclear receptor subfamily 2 group F member 6)
- NREP (neuronal regeneration related protein)
- NRL (neural retina leucine zipper)
- NUBP2 (NUBP iron-sulfur cluster assembly factor 2, cytosolic)
- PHGDH (phosphoglycerate dehydrogenase)
- PHKB (phosphorylase kinase regulatory subunit beta)
- PKLR (pyruvate kinase L/R)
- POLD4 (DNA polymerase delta 4, accessory subunit)
- PPCDC (phosphopantothenoylcysteine decarboxylase)
- PPP2R5D (protein phosphatase 2 regulatory subunit B'delta)
- PTK2B (protein tyrosine kinase 2 beta)
- RITA1 (RBPJ interacting and tubulin associated 1)
- SLC27A3 (solute carrier family 27 member 3)
- SOX11 (SRY-box transcription factor 11)
- ST3GAL6 (ST3 beta-galactoside alpha-2,3-sialyltransferase 6)
- STIMATE (STIM activating enhancer)
- SUB1 (SUB1 regulator of transcription)
- TCP10L3 (t-complex 10 like 3 (pseudogene))
- TNFAIP8 (TNF alpha induced protein 8)
- UBE2C (ubiquitin conjugating enzyme E2 C)
- VAV3 (vav guanine nucleotide exchange factor 3)
- WASHC3 (WASH complex subunit 3)
- ZNF586 (zinc finger protein 586)

Down-regulated or lower (53):
- ACO2 (aconitase 2)
- ALDH7A1 (aldehyde dehydrogenase 7 family member A1)
- API5 (apoptosis inhibitor 5)
- ARHGAP33 (Rho GTPase activating protein 33)
- ASB1 (ankyrin repeat and SOCS box containing 1)
- ATP6V0E1 (ATPase H+ transporting V0 subunit e1)
- BAHCC1 (BAH domain and coiled-coil containing 1)
- BECN1 (beclin 1)
- BLOC1S1 (biogenesis of lysosomal organelles complex 1 subunit 1)
- C2 (complement C2)
- CALM1 (calmodulin 1)
- CD47 (CD47 molecule)
- CD68 (CD68 molecule)
- CDC14B (cell division cycle 14B)
- CDK10 (cyclin dependent kinase 10)
- CLEC1B (C-type lectin domain family 1 member B)
- CLEC7A (C-type lectin domain containing 7A)
- COPS7B (COP9 signalosome subunit 7B)
- COPS8 (COP9 signalosome subunit 8)
- CTTN (cortactin)
- DAXX (death domain associated protein)
- DCAF7 (DDB1 and CUL4 associated factor 7)
- DDX3X (DEAD-box helicase 3 X-linked)
- DEGS1 (delta 4-desaturase, sphingolipid 1)
- DLGAP1 (DLG associated protein 1)
- DPP6 (dipeptidyl peptidase like 6)
- EGFR (epidermal growth factor receptor)
- EIF4G1 (eukaryotic translation initiation factor 4 gamma 1)
- EIF5A (eukaryotic translation initiation factor 5A)
- ESRRG (estrogen related receptor gamma)
- GRK3 (G protein-coupled receptor kinase 3)
- HBB (hemoglobin subunit beta)
- HESX1 (HESX homeobox 1)
- HOXA10 (homeobox A10)
- HROB (homologous recombination factor with OB-fold)
- HTR3A (5-hydroxytryptamine receptor 3A)
- ID4 (inhibitor of DNA binding 4)
- ITIH4 (inter-alpha-trypsin inhibitor heavy chain 4)
- LHCGR (luteinizing hormone/choriogonadotropin receptor)
- LINC01565 (long independently transcribed non-coding RNA 1565)
- LPGAT1 (lysophosphatidylglycerol acyltransferase 1)
- LSR (lipolysis stimulated lipoprotein receptor)
- MAPKAPK2 (MAPK activated protein kinase 2)
- NUS1P3 (NUS1 pseudogene 3)
- OXCT1 (3-oxoacid CoA-transferase 1)
- PSME2 (proteasome activator subunit 2)
- SHTN1 (shootin 1)
- SLC5A6 (solute carrier family 5 member 6)
- STAT5B (signal transducer and activator of transcription 5B)
- TMEM106C (transmembrane protein 106C)
- TOR1AIP1 (torsin 1A interacting protein 1)
- ZNF500 (zinc finger protein 500)
- ZNF821 (zinc finger protein 821)
